CPC018 HEPG2 6H-papaverine hydrochloride-10.0
Homo sapiens, Enrichr library LINCS L1000 Chem Pert

Set type: genes differentially expressed after treatment with a drug or compound
Resource: https://clue.io/

Up-regulated or higher (33):
- SH3BP5 (SH3 domain binding protein 5)
- CHD7 (chromodomain helicase DNA binding protein 7)
- ALDOA (aldolase, fructose-bisphosphate A)
- CASKIN2 (CASK interacting protein 2)
- APOF (apolipoprotein F)
- HSPA13 (heat shock protein family A (Hsp70) member 13)
- HESX1 (HESX homeobox 1)
- ACO2 (aconitase 2)
- SLC5A6 (solute carrier family 5 member 6)
- CLN8 (CLN8 transmembrane ER and ERGIC protein)
- ANKRD10 (ankyrin repeat domain 10)
- KAT8 (lysine acetyltransferase 8)
- CARMIL1 (capping protein regulator and myosin 1 linker 1)
- UTP14A (UTP14A small subunit processome component)
- ALG6 (ALG6 alpha-1,3-glucosyltransferase)
- PAFAH1B3 (platelet activating factor acetylhydrolase 1b catalytic subunit 3)
- SMYD3 (SET and MYND domain containing 3)
- NABP1 (nucleic acid binding protein 1)
- S100A13 (S100 calcium binding protein A13)
- RAC2 (Rac family small GTPase 2)
- FDFT1 (farnesyl-diphosphate farnesyltransferase 1)
- KATNA1 (katanin catalytic subunit A1)
- KIF18B (kinesin family member 18B)
- CCR9 (C-C motif chemokine receptor 9)
- PLEKHH3 (pleckstrin homology, MyTH4 and FERM domain containing H3)
- DDX28 (DEAD-box helicase 28)
- DPM2 (dolichyl-phosphate mannosyltransferase subunit 2, regulatory)
- CLEC1B (C-type lectin domain family 1 member B)
- MBNL1 (muscleblind like splicing regulator 1)
- ZNF33B (zinc finger protein 33B)
- GMFB (glia maturation factor beta)
- ATXN2L (ataxin 2 like)
- PDE4DIP (phosphodiesterase 4D interacting protein)

Down-regulated or lower (27):
- ANXA11 (annexin A11)
- ARID4B (AT-rich interaction domain 4B)
- ARTN (artemin)
- ATP9A (ATPase phospholipid transporting 9A)
- BAD (BCL2 associated agonist of cell death)
- BTF3P11 (basic transcription factor 3 pseudogene 11)
- CDK10 (cyclin dependent kinase 10)
- CLCNKB (chloride voltage-gated channel Kb)
- DOCK6 (dedicator of cytokinesis 6)
- DOCK9 (dedicator of cytokinesis 9)
- FGA (fibrinogen alpha chain)
- FRZB (frizzled related protein)
- IGF1R (insulin like growth factor 1 receptor)
- IL1B (interleukin 1 beta)
- INO80B (INO80 complex subunit B)
- IPO7 (importin 7)
- KCNK15 (potassium two pore domain channel subfamily K member 15)
- LDLRAP1 (low density lipoprotein receptor adaptor protein 1)
- LHCGR (luteinizing hormone/choriogonadotropin receptor)
- OSBPL7 (oxysterol binding protein like 7)
- PKIG (cAMP-dependent protein kinase inhibitor gamma)
- PMS2P5 (PMS1 homolog 2, mismatch repair system component pseudogene 5)
- PSMD10 (proteasome 26S subunit, non-ATPase 10)
- SCRN1 (secernin 1)
- TIPARP (TCDD inducible poly(ADP-ribose) polymerase)
- WASF3 (WASP family member 3)
- ZSCAN32 (zinc finger and SCAN domain containing 32)
